Organism: Homo sapiens
Source: Harmonizome dataset Tahoe Therapeutics Tahoe 100M Perturbation Atlas
Set type: drug perturbation
Association: gene-drug perturbation associations by differential expression of gene following drug perturbation
Measurement: gene expression by RNA-seq

Increased expression (100):
EEF2, GAPDH, RPS12, PABPC1, ERRFI1, SERPINA3, MT1E, RPL23, FTH1, HSP90AB1, RPS2, MT2A, CAPRIN2, BIRC3, UBC, KLF6, ANGPTL4, KMT2E, HSPA8, ARIH1, KPNA4, MCL1, RPL17-C18orf32, TNFRSF6B, B2M,
RPLP0, IGF2BP3, RPL5, RPL12, CXCL8, BRD2, SGMS2, TXNRD1, TPM3, ZSWIM6, RUNX1, POFUT4, PTPN12, RPL3, IPO7, ZBTB38, RPS6KA3, PRDX1, HIVEP2, TMED2, EEF1A1, EIF4A1, ARRDC3, HDAC9, TBL1XR1,
GLS2, RO60, SIK3, EREG, CHD7, RPS17, TOP2A, DOCK5, PLEKHA4, RPS4X, FAF1, ATF3, PPP1R15A, NCKAP1, IL6ST, SEC24A, MTHFD1L, PDE4D, PHLDA1, IGF2BP2, HMOX1, AP1G1, UBE2K, EEF1G, RPS3,
STAT1, PITPNB, PHC2, NAV2, RB1, RPS18, RPS13, NCAPG2, NUP58, IQCJ-SCHIP1, RPL27A, ASTN2, SYAP1, NFKB1, FOS, MT1X, TAC4, DNAJA2, PSMD14, RSAD2, AREG, RPS7, CENPF, RCOR1, NFKBIA

Decreased expression (100):
- PTMA (prothymosin alpha)
- NFAT5 (nuclear factor of activated T cells 5)
- HSPA5 (heat shock protein family A (Hsp70) member 5)
- TP63 (tumor protein p63)
- SEMA3A (semaphorin 3A)
- CD44 (CD44 molecule (IN blood group))
- HSP90B1 (heat shock protein 90 beta family member 1)
- RASSF8 (Ras association domain family member 8)
- DLG1 (discs large MAGUK scaffold protein 1)
- TMSB10 (thymosin beta 10)
- SCD (stearoyl-CoA desaturase)
- CADM2 (cell adhesion molecule 2)
- CANX (calnexin)
- VIM (vimentin)
- EFNA5 (ephrin A5)
- EPHA4 (EPH receptor A4)
- SEMA3C (semaphorin 3C)
- EHBP1 (EH domain binding protein 1)
- SLC38A2 (solute carrier family 38 member 2)
- IL1RAPL1 (interleukin 1 receptor accessory protein like 1)
- TMSB4X (thymosin beta 4 X-linked)
- PSD3 (pleckstrin and Sec7 domain containing 3)
- GBE1 (1,4-alpha-glucan branching enzyme 1)
- TNS3 (tensin 3)
- ZMYND8 (zinc finger MYND-type containing 8)
- COL5A2 (collagen type V alpha 2 chain)
- WSB1 (WD repeat and SOCS box containing 1)
- MYOF (myoferlin)
- PRELID2 (PRELI domain containing 2)
- CLIP2 (CAP-Gly domain containing linker protein 2)
- VCL (vinculin)
- ERO1A (endoplasmic reticulum oxidoreductase 1 alpha)
- DOCK11 (dedicator of cytokinesis 11)
- TPT1 (tumor protein, translationally-controlled 1)
- RAI1 (retinoic acid induced 1)
- WARS1 (tryptophanyl-tRNA synthetase 1)
- NR2F1 (nuclear receptor subfamily 2 group F member 1)
- CFAP299 (cilia and flagella associated protein 299)
- RNF213 (ring finger protein 213)
- GNPDA1 (glucosamine-6-phosphate deaminase 1)
- SRGAP1 (SLIT-ROBO Rho GTPase activating protein 1)
- GNB1 (G protein subunit beta 1)
- SLC4A7 (solute carrier family 4 member 7)
- MBNL2 (muscleblind like splicing regulator 2)
- RAD51B (RAD51 paralog B)
- CSMD3 (CUB and Sushi multiple domains 3)
- PGK1 (phosphoglycerate kinase 1)
- AHNAK (AHNAK nucleoprotein)
- CAVIN1 (caveolae associated protein 1)
- TMEM123 (transmembrane protein 123)
- ZNF217 (zinc finger protein 217)
- DPYD (dihydropyrimidine dehydrogenase)
- ATRX (ATRX chromatin remodeler)
- TM4SF1 (transmembrane 4 L six family member 1)
- SRGN (serglycin)
- SERPINE1 (serpin family E member 1)
- KDM3A (lysine demethylase 3A)
- ARHGAP5 (Rho GTPase activating protein 5)
- TANC2 (tetratricopeptide repeat, ankyrin repeat and coiled-coil containing 2)
- MBD5 (methyl-CpG binding domain protein 5)
- RAB27B (RAB27B, member RAS oncogene family)
- RPL35A (ribosomal protein L35a)
- ANKHD1 (ankyrin repeat and KH domain containing 1)
- ADGRG6 (adhesion G protein-coupled receptor G6)
- FUS (FUS DNA/RNA binding protein)
- PIAS2 (protein inhibitor of activated STAT 2)
- KPNB1 (karyopherin subunit beta 1)
- EPB41 (erythrocyte membrane protein band 4.1)
- EXOC4 (exocyst complex component 4)
- TTC3 (tetratricopeptide repeat domain 3)
- GCNT2 (glucosaminyl (N-acetyl) transferase 2 (I blood group))
- ECE1 (endothelin converting enzyme 1)
- FNIP1 (folliculin interacting protein 1)
- LRRFIP1 (LRR binding FLII interacting protein 1)
- APOLD1 (apolipoprotein L domain containing 1)
- LPP (LIM domain containing preferred translocation partner in lipoma)
- DENND1A (DENN domain containing 1A)
- KTN1 (kinectin 1)
- PDIA3 (protein disulfide isomerase family A member 3)
- SLC25A36 (solute carrier family 25 member 36)
- ESYT2 (extended synaptotagmin 2)
- HSPG2 (heparan sulfate proteoglycan 2)
- FBXO11 (F-box protein 11)
- LARS1 (leucyl-tRNA synthetase 1)
- LGALS3 (galectin 3)
- RPL37A (ribosomal protein L37a)
- RIGI (RNA sensor RIG-I)
- TFB1M (transcription factor B1, mitochondrial)
- EGFR (epidermal growth factor receptor)
- CFLAR (CASP8 and FADD like apoptosis regulator)
- VDAC1 (voltage dependent anion channel 1)
- IFI6 (interferon alpha inducible protein 6)
- ERC1 (ELKS/RAB6-interacting/CAST family member 1)
- MAP4 (microtubule associated protein 4)
- TRA2A (transformer 2 alpha homolog)
- GNGT1 (G protein subunit gamma transducin 1)
- GSK3B (glycogen synthase kinase 3 beta)
- TFPI (tissue factor pathway inhibitor)
- ANXA1 (annexin A1)
- RPL37 (ribosomal protein L37)

Set: 4EGI-1_MIA PaCa-2
4EGI-1 perturbation in MIA PaCa-2 cell line (Tahoe Therapeutics)
